CRCGN014_HEPG2_3H:G01
Homo sapiens, Harmonizome dataset Carcinogenome Chemical Perturbation Carcinogenicity Signatures

furfural 38.8 um perturbation at 3 h in HEPG2 (Carcinogenome)

Set type: small molecule perturbation
Association: gene-small molecule perturbation associations by differential expression of gene following small molecule perturbation
Measurement: gene expression by L1000 assay

Increased expression (14):
- INPP4B (inositol polyphosphate-4-phosphatase type II B)
- CHMP6 (charged multivesicular body protein 6)
- CIAO3 (cytosolic iron-sulfur assembly component 3)
- ABCC5 (ATP binding cassette subfamily C member 5)
- P4HTM (prolyl 4-hydroxylase, transmembrane)
- MLLT11 (MLLT11 transcription factor 7 cofactor)
- MAP7 (microtubule associated protein 7)
- SNAP25 (synaptosome associated protein 25)
- CYCS (cytochrome c, somatic)
- PRKCH (protein kinase C eta)
- CDK19 (cyclin dependent kinase 19)
- GPATCH8 (G-patch domain containing 8)
- GSTZ1 (glutathione S-transferase zeta 1)
- ICMT (isoprenylcysteine carboxyl methyltransferase)

Decreased expression (20):
OXA1L, TLR4, PKIG, LDHD, ST6GALNAC2, CHMP4B, CDKN1B, HSD17B11, IARS2, PCNA, NRIP1, TRIB3, TLCD3A, SLC7A5, TXNDC9, SLC35F2, SPAG4, CSK, DNAJC15, STARD8
